Gene set: LJP006 A549 24H-A443654-10
Species: Homo sapiens
Database: Enrichr library LINCS L1000 Chem Pert
Set type: genes differentially expressed after treatment with a drug or compound
Resource: https://clue.io/

Up-regulated or higher (169):
CALD1, CCN1, EIF2S3, SEPTIN6, FEZ1, PLAGL1, BBLN, F2R, CYP26B1, GPNMB, DNAJC6, PDE1A, RPS5, SATB1, CRISP3, STC1, PABPC4, C3, PRDX2, GULP1, TFPI, NID2, ADH1B, RANBP9, BACE2,
HLA-DQA1, IGF2BP3, ALB, EIF5A, DLK1, MGLL, MAN1C1, ITM2A, MGP, DCN, PSPH, TSPAN7, NID1, HS2ST1, MUC1, IFITM1, OPTN, RTN1, TCF4, TMSB15A, PLS3, ADGRF5, CILP, TTC3, IGFBP7,
ACP5, ABCA8, FOSB, CDKN1C, FBN1, LUM, SERPINA3, UBR7, IFITM2, SLC39A8, MAGEA3, MT1F, MEIS2, SERPINA5, CPM, C4BPA, PRG2, BAG6, PDE2A, RGS5, IFI6, VDAC1, NMU, KRT19, CFH,
SMARCA4, TGFB1, PLVAP, ISG15, MAGT1, ECM2, CBS, ZNF91, SH3YL1, ENPP2, CFB, LCN2, MAGEA12, CTDSPL, GPM6A, METRN, TIMP3, SOD2, RCAN2, RNF130, MFAP5, H2BC4, FXYD5, VNN1, ZSCAN18,
MT2A, MXRA7, ASAH1, RBP1, RNASE1, PROS1, F13A1, KYAT3, THY1, SST, MT1M, QPRT, VTCN1, ST6GALNAC5, PTTG1IP, ITPRID2, H1-2, CCL18, RRAGD, GUSBP3, CFI, VAT1, HMGA1, DEPTOR, DDX17,
CYBRD1, ANPEP, MT1E, GAMT, PLAT, AGTR1, TMEM47, GPX3, THBS2, CPB1, MAGEA6, CCN3, COL11A1, SERPINB1, CAMK2N1, ASPN, TNFSF10, AMFR, SLC43A3, LEPR, RHOBTB3, KCNJ15, GATA2, CAV2, SHANK2,
HEG1, IFITM3, SELENOP, HBE1, AQP1, COL3A1, PBLD, EPCAM, ICAM1, F3, RABGAP1L, CERS2, ATP6V1A, WLS, IKZF1, ADIRF, ATP5ME, GREM1, MEF2C

Down-regulated or lower (70):
ADO, AHNAK, AKR1B10, ALDH3A1, ALDH3A2, ASCC3, ASPM, AURKA, BAG3, BAMBI, BASP1, BMP7, CA12, CANT1, CBR3, CCNA2, CDC42EP4, CEBPB, CLTC, CX3CR1, CXCL14, DDIT4, DLGAP5, DNAJB1, ERBB2,
GRB7, GRWD1, HMGCS1, HMOX1, HOXA5, HSPA1A, HSPA2, ID1, ID2, IER3, IMPA2, ISG20, KIF14, KIF20A, KLF4, KPNA2, LOXL1, LRP4, MCL1, MED1, MGAT2, MYO10, NFKBIA, NOP16, NOP56,
NRIP1, PBK, POLE2, PRKCA, PSMD12, RAB4A, RAE1, RGS2, RPP38, S100A10, SFN, TACC2, TFF1, TLE1, TOMM70, TOP2A, TSKU, TXNDC9, USP7, YWHAE
